Gene set: Tomivosertib_NCI-H460
Species: Homo sapiens
Database: Harmonizome dataset Tahoe Therapeutics Tahoe 100M Perturbation Atlas
Description: Tomivosertib perturbation in NCI-H460 cell line (Tahoe Therapeutics)
Set type: drug perturbation
Association: gene-drug perturbation associations by differential expression of gene following drug perturbation
Measurement: gene expression by RNA-seq

Increased expression (100):
- HSP90AA1 (heat shock protein 90 alpha family class A member 1)
- RPS6 (ribosomal protein S6)
- RPS12 (ribosomal protein S12)
- RPS8 (ribosomal protein S8)
- RPL37A (ribosomal protein L37a)
- VIM (vimentin)
- PDLIM5 (PDZ and LIM domain 5)
- CD55 (CD55 molecule (Cromer blood group))
- DPP10 (dipeptidyl peptidase like 10)
- RPL31 (ribosomal protein L31)
- RPS17 (ribosomal protein S17)
- SH3KBP1 (SH3 domain containing kinase binding protein 1)
- RGS2 (regulator of G protein signaling 2)
- RPS3 (ribosomal protein S3)
- LSAMP (limbic system associated membrane protein)
- RACK1 (receptor for activated C kinase 1)
- HSP90AB1 (heat shock protein 90 alpha family class B member 1)
- SQSTM1 (sequestosome 1)
- RPL9 (ribosomal protein L9)
- PDE4D (phosphodiesterase 4D)
- RPL26 (ribosomal protein L26)
- RAD51B (RAD51 paralog B)
- RPS2 (ribosomal protein S2)
- DST (dystonin)
- MAP7 (microtubule associated protein 7)
- PRKN (parkin RBR E3 ubiquitin protein ligase)
- PDE3A (phosphodiesterase 3A)
- ADARB2 (adenosine deaminase RNA specific B2 (inactive))
- SMOC1 (SPARC related modular calcium binding 1)
- RPS27 (ribosomal protein S27)
- CDH13 (cadherin 13)
- PITPNC1 (phosphatidylinositol transfer protein cytoplasmic 1)
- BZW1 (basic leucine zipper and W2 domains 1)
- EEF2 (eukaryotic translation elongation factor 2)
- IMMP2L (inner mitochondrial membrane peptidase subunit 2)
- BNIP3 (BCL2 interacting protein 3)
- HERC4 (HECT and RLD domain containing E3 ubiquitin protein ligase 4)
- POTEF (POTE ankyrin domain family member F)
- P3H2 (prolyl 3-hydroxylase 2)
- EXT1 (exostosin glycosyltransferase 1)
- AKAP12 (A-kinase anchoring protein 12)
- ZSWIM6 (zinc finger SWIM-type containing 6)
- NRXN3 (neurexin 3)
- EIF3A (eukaryotic translation initiation factor 3 subunit A)
- SVIL (supervillin)
- ATP2B1 (ATPase plasma membrane Ca2+ transporting 1)
- CALM1 (calmodulin 1)
- RPL37 (ribosomal protein L37)
- INTS6 (integrator complex subunit 6)
- SMAD2 (SMAD family member 2)
- HLA-A (major histocompatibility complex, class I, A)
- SOX9 (SRY-box transcription factor 9)
- PRELID2 (PRELI domain containing 2)
- LOC102724023 (glutamine amidotransferase class 1 domain containing 3B)
- ENO1 (enolase 1)
- WWOX (WW domain containing oxidoreductase)
- RPL12 (ribosomal protein L12)
- GPHN (gephyrin)
- XYLT1 (xylosyltransferase 1)
- GBE1 (1,4-alpha-glucan branching enzyme 1)
- RPL27 (ribosomal protein L27)
- PRKAA2 (protein kinase AMP-activated catalytic subunit alpha 2)
- MT2A (metallothionein 2A)
- GOLGB1 (golgin B1)
- RPS19 (ribosomal protein S19)
- AKAP13 (A-kinase anchoring protein 13)
- TNFAIP3 (TNF alpha induced protein 3)
- RAB3B (RAB3B, member RAS oncogene family)
- ATRX (ATRX chromatin remodeler)
- SLC2A3 (solute carrier family 2 member 3)
- FBXL7 (F-box and leucine rich repeat protein 7)
- CREB3L2 (cAMP responsive element binding protein 3 like 2)
- RPS13 (ribosomal protein S13)
- TENM2 (teneurin transmembrane protein 2)
- GPBP1 (GC-rich promoter binding protein 1)
- SOX4 (SRY-box transcription factor 4)
- ZFP36 (ZFP36 zinc finger CCCH-type)
- FAM107B (family with sequence similarity 107 member B)
- NFE2L1 (NFE2 like bZIP transcription factor 1)
- PKM (pyruvate kinase M1/2)
- HSPD1 (heat shock protein family D (Hsp60) member 1)
- OGDH (oxoglutarate dehydrogenase)
- ENO2 (enolase 2)
- SUPT16H (SPT16 homolog, facilitates chromatin remodeling subunit)
- SRRM2 (serine/arginine repetitive matrix 2)
- RPS14 (ribosomal protein S14)
- EEF1G (eukaryotic translation elongation factor 1 gamma)
- CITED2 (Cbp/p300 interacting transactivator with ED-rich tail 2)
- APLP2 (amyloid beta precursor like protein 2)
- SYNE2 (spectrin repeat containing nuclear envelope protein 2)
- RPS23 (ribosomal protein S23)
- TTC28 (tetratricopeptide repeat domain 28)
- YWHAG (tyrosine 3-monooxygenase/tryptophan 5-monooxygenase activation protein gamma)
- RPLP0 (ribosomal protein lateral stalk subunit P0)
- ITPK1 (inositol-tetrakisphosphate 1-kinase)
- DSTN (destrin, actin depolymerizing factor)
- EPC2 (enhancer of polycomb 2)
- LINGO2 (leucine rich repeat and Ig domain containing 2)
- SET (SET nuclear proto-oncogene)
- PMEPA1 (prostate transmembrane protein, androgen induced 1)

Decreased expression (100):
HSPA5, NAMPT, FN1, GAPDH, EFNA5, CDH11, HSP90B1, ELL2, TM4SF1, TFPI2, ASPH, GDA, TRIO, TMSB10, SPAG9, RBM39, ERO1A, IGFBP3, LIMCH1, RTN4, PGK1, OGA, PABPC1, TXNRD1, CANX,
MDM2, NEK7, PTMA, EPB41L3, EIF4A1, NPAS2, FNDC3B, CRIM1, RASSF8, SCD, TGFBI, AGFG1, CXCL8, KDM3A, SEMA3A, SOD2, ITGB1, WDR45B, NRCAM, SPOCK1, SMYD3, PDE10A, TRA2A, USP3, LAMA1,
RBPJ, PCBP3, PTPN12, PJA2, BRWD3, GNAS, MAP3K2, HIF1A, POLR2A, SLC7A11, GRAMD1B, MCL1, ERRFI1, BIRC6, GPRC5A, MARCHF6, NCOA7, CNOT2, IGF1R, PUM2, SRPK2, S100A6, KMT2C, PYGL, GOLGA4,
DDX3Y, NUP58, SLC25A37, RAB1A, NDRG1, RBMS3, PDIA4, HELZ, LMAN1, APP, ZNF207, MATR3, OSMR, BMERB1, BTAF1, CSGALNACT1, ARID4B, CALR, RAI1, FLNB, TMX4, ATP13A3, MYOF, SERPINE2, PHF20
